Organism: Homo sapiens
Source: KnockTF
Method: differential expression after knockdown or knockout of a transcription factor or cofactor; direction is not given

Most changed genes, in the source's order (500):
FSTL3, SCARNA18, SNORA27, HNRNPH3, LRRFIP1, SNORA23, ASNS, ACTG2, STRN3, IFI27, IFITM1, IL20RB, SERINC1, RDX, ZNF679, VGLL4, PRIM2, SNORA74B, CHPF, CRISPLD2, ERP27, ZNF91, AKNA, YEATS4, LYPD4,
MIR1228, SSBP1, PTMA, MICB, PTBP2, PPP1R14B, TAGLN2, LSM7, DNAI1, NT5DC2, KLHDC8B, CALU, CDKN3, MARS1, SNHG10, NAB1, RNASET2, TINAGL1, ABHD5, HMG20B, KLLN, BST2, CD55, GLTP, BUD31,
MBD4, GAR1, SRP19, NPPB, PRELID1, GBE1, MAGT1, LMO4, ZNF681, TGOLN2, SLC16A3, BCKDHA, TAF8, SH3PXD2A, MTCP1, B3GNT1, MIR586, TUBB4B, TLK1, SORT1, MTR, TPP1, LOC100129550, SLC25A4, ALDH9A1,
H2BC12, CLEC11A, RAI14, PCMTD1, MOGS, SURF4, CAMK2N1, TUBB7P, CALR, PIM2, CKAP4, ATF5, PRPH, DPYSL2, EIF4E2, TDG, BNIP3, IGF2BP3, JARID2, IL10RB, ACTA1, METTL5, GOLGA4, PABPC1, LRRC14,
BNIP2, PEG3, WNT7A, LAMTOR2, GARS1, YWHAH, MARCKS, LRPAP1, ITGA5, MRPL18, ALDH2, NOP58, ANKRD46, BLCAP, SNORA9, MAPK3, GGCT, RAPGEF2, TIMM9, PPCS, HSD17B7, DNMT1, DEXI, H1-0, SCARNA13,
GPT2, IGF2BP2, CBFB, MBTPS1, LOC100128098, ZYX, GRPEL2, SF3B3, PAWR, SNORA63, HNRNPLL, SPNS3, TRIT1, SPAG4, PNN, NFE2L2, LAMB1, SNHG1, HAVCR1, PPDPF, DUSP19, SLC25A13, ZNF263, FKBP1A, VMA22,
AP1S1, ISM2, GLS, CYBA, GOLPH3L, CDCP1, SHROOM4, HIGD1A, GNB1, EIF4G2, PDCD5, TIMM17B, NUPR1, ADM, TOMM34, HNRNPUL2, ZNF83, MYL3, MTDH, GAS6-DT, RNASEH2B, INPPL1, RCN3, RPL7, INHBE,
TMTC3, TXNL1, SLC27A3, PTPN3, PBX2, FAM149B1, CEBPG, MT1X, SHMT2, NT5C2, ACO2, GLUD1, NME4, MAGEF1, VMA12, MIF4GD, CLPP, GPC2, KHSRP, NMD3, SMYD3, GALNT11, PTPN1, ITPR3, ENDOG,
RAD23B, GPI, ITGAE, ARF5, ZDHHC12, PFKFB4, SLC2A1, LMOD3, BCAT1, G6PC3, ACSL1, SEC11C, SACK1H, EPB41L3, P4HA2, ADIPOR1, SACK1D, ZFAND1, DLD, TRIM16L, LOC100128288, LGALS1, TUBB, IFI30, PGAM1,
MRPL17, TMEM115, TMED10, MOB1A, RPL29, GTF2H2B, STK40, SUCLG1, CLDN12, TNFRSF12A, MAK16, PLOD1, SNORA62, USP49, SLC16A4, GOT1, NIPSNAP1, MYL12A, TDRD1, BFAR, FOXN2, FOXO1, SLC25A37, SDHB, OSTM1,
PDXP, LPCAT1, SLC41A1, NUP210, WDSUB1, SEMA3E, TMEM101, PHACTR1, S100A4, RHOV, MT1A, HERC5, ZNF791, ARL6IP5, COL17A1, EIF2B2, PGK1, USP39, RILPL1, H2AC19, COTL1, FEM1C, MCUR1, PPP1R7, LOC100128505,
MRPS24, FRG1, SFRP1, NKD2, SLC71A1, ENG, PAM, PDGFRL, NPHP3, GET1, OXA1L, CDC7, SLC11A2, FLNB, SERPINH1, PROM2, ADAMTS4, COLGALT1, B3GNT6, MAPRE2, RASL11B, TMEM54, ALDH18A1, KHDC1L, PIGU,
PHLDB2, NKX3-1, PTGES3, CALD1, HACD2, INSIG2, CST3, RAB17, IGBP1, LASP1, ZNF394, IFITM3, LRG1, HAT1, SLC4A1AP, ITGB3BP, GCHFR, HNRNPC, PDLIM1, RPRD1A, LPIN1, TFRC, SNORA38B, APRT, ACAT1,
ZNF549, NT5C3A, ETFRF1, PPP2R5A, TMEM9B, AARS1, AGO2, CHML, TFAM, IGSF3, MARCKSL1, XPOT, VTCN1, PXYLP1, TRPM4, IDH2, CLDND1, GMDS, SSR1, SPTLC2, RBBP7, PTMS, TRMT6, SCARNA16, POLR3B,
GBP2, CLMP, MTHFS, SLC25A23, H2AC18, PTGDS, FEZ2, CHCHD10, SCARNA20, EMILIN2, PSMD14, DENND6A, LSG1, CRYZ, NAMPT, NFU1, TRIP13, PBK, CCDC51, DNAJC1, MEPCE, NDUFA2, EFR3B, FTH1, NUCB2,
SLC39A1, TRAPPC2L, TM7SF3, KCNK12, ZSCAN18, PJA2, LPXN, DUSP12, SLC41A3, PSMD8, PSMB5, UQCRC1, IPO11, NCKAP1, LMNB2, SNAPC5, MPP1, NONO, SCARNA8, PKM, DDA1, SLC35B2, CKMT2, MEX3D, TMT1A,
POLR3F, TMEM17, OFD1, RIN2, PELI1, LY6G6C, ZNF702P, RAB11A, NDUFAB1, YAP1, PIEZO1, ZNF304, MED28, PPM1M, MYO9B, TRAK1, TMEM158, FGD3, TRIB3, SPATS2L, DNTTIP1, MRPL1, SLC25A51, NRN1, PPBP,
SLC9D1, LOC202781, TIMP1, DPM3, PDIA5, NMRK2, EIF1B, UPF3B, RTCA, KPNB1, ODAD4, RAB3A, LOC100190938, FABP7, EEF1A2, TSPAN3, RCAN1, CSTF2, CTH, WEE1, TRAPPC5, PGAM4, HADH, TLN1, SSTR2,
SNORD36C, GADD45GIP1, SCAMP1, TBC1D7, CLDN6, MORF4L2, ZNF721, AAMP, LOC440704, TMEM154, LMO2, RNF144A, PIK3R2, RCOR3, CCBE1, BMS1P1, DESI2, DIMT1, BCAR3, HPS6, URM1, COL16A1, MINPP1, ATG10, TMEM135,
XPO4, COPS7A, KCTD20, RDH10, SLC44A1, TAF10, TMEM170A, SLC2A14, TAF12, IQSEC1, LOC147804, YIF1A, TOB1, ANAPC10, AHCY, HNRNPA3, COL4A2, PPM1E, CYB5R4, EBP, CAV1, CROT, MAP2K2, PRSS8, YWHAE

Perturbed factor: ZNF554 (DataSet_03_291)
